Gene set: BRD-K41731458_TRICLOSAN_HA1E_24.0_h_10.0_um
Species: Homo sapiens
Database: Harmonizome dataset LINCS L1000 CMAP Signatures of Differentially Expressed Genes for Small Molecules
Set type: small molecule perturbation
Association: gene-small molecule associations by differential expression of gene following small molecule perturbation
Measurement: gene expression by L1000 assay

Increased expression (23):
- OLFM4 (olfactomedin 4)
- CDKN1A (cyclin dependent kinase inhibitor 1A)
- GLUL (glutamate-ammonia ligase)
- ASNS (asparagine synthetase (glutamine-hydrolyzing))
- NOTCH2NLA (notch 2 N-terminal like A)
- H1-0 (H1.0 linker histone)
- NR2F2 (nuclear receptor subfamily 2 group F member 2)
- HMOX1 (heme oxygenase 1)
- DDIT4 (DNA damage inducible transcript 4)
- SEC22B (SEC22 homolog B, vesicle trafficking protein)
- ATP9A (ATPase phospholipid transporting 9A)
- TCF7L2 (transcription factor 7 like 2)
- KDELR3 (KDEL endoplasmic reticulum protein retention receptor 3)
- NT5DC2 (5'-nucleotidase domain containing 2)
- EDN3 (endothelin 3)
- 1060P11.3
- PCK2 (phosphoenolpyruvate carboxykinase 2, mitochondrial)
- PFKM (phosphofructokinase, muscle)
- PHGDH (phosphoglycerate dehydrogenase)
- CD55 (CD55 molecule (Cromer blood group))
- GDF15 (growth differentiation factor 15)
- PYCR1 (pyrroline-5-carboxylate reductase 1)
- TRIB3 (tribbles pseudokinase 3)

Decreased expression (38):
- ACAT2 (acetyl-CoA acetyltransferase 2)
- AMIGO2 (adhesion molecule with Ig like domain 2)
- C3 (complement C3)
- CAV2 (caveolin 2)
- CCL19 (C-C motif chemokine ligand 19)
- CCL2 (C-C motif chemokine ligand 2)
- CRIP1 (cysteine rich protein 1)
- DAAM1 (dishevelled associated activator of morphogenesis 1)
- DBI (diazepam binding inhibitor, acyl-CoA binding protein)
- DPYSL3 (dihydropyrimidinase like 3)
- ERG28 (ergosterol biosynthesis 28 homolog)
- GPRC5A (G protein-coupled receptor class C group 5 member A)
- GRB14 (growth factor receptor bound protein 14)
- H1-2 (H1.2 linker histone, cluster member)
- H2BC12 (H2B clustered histone 12)
- H2BC12L (H2B clustered histone 12 like)
- H2BC5 (H2B clustered histone 5)
- H2BC9 (H2B clustered histone 9)
- HPGD (15-hydroxyprostaglandin dehydrogenase)
- ISG15 (ISG15 ubiquitin like modifier)
- LBH (LBH regulator of Wnt signaling pathway)
- LCK (LCK proto-oncogene, Src family tyrosine kinase)
- LEF1 (lymphoid enhancer binding factor 1)
- MARCKSL1 (MARCKS like 1)
- MSMO1 (methylsterol monooxygenase 1)
- MYRF (myelin regulatory factor)
- NAA15 (N-alpha-acetyltransferase 15, NatA auxiliary subunit)
- PBX3 (PBX homeobox 3)
- PEG3 (paternally expressed 3)
- PLAAT3 (phospholipase A and acyltransferase 3)
- PODXL (podocalyxin like)
- S100A10 (S100 calcium binding protein A10)
- SCD (stearoyl-CoA desaturase)
- SERPINB9 (serpin family B member 9)
- TM4SF1 (transmembrane 4 L six family member 1)
- TMSB15A (thymosin beta 15A)
- UBAP2 (ubiquitin associated protein 2)
- UCP2 (uncoupling protein 2)
